Organism: Mus musculus
Source: Enrichr library SysMyo Muscle Gene Sets
Set type: genes differentially expressed in disease samples or models against controls
Resource: http://sys-myo.rhcloud.com/

Up-regulated or higher (133):
Nmi, Hcn1, Hk1, Usp18, Comt, Nlrx1, Ccdc122, Tbcel, Wif1, Slc2a4, Ppp1r3c, Mphosph8, Slc2a1, Grm1, Aldh1b1, H2bc21, Cxcl9, Optn, Gcdh, Ugp2, Faap20, Clip4, Tab3, Prlr, Pycard, Tns1,
Renbp, Rhod, Fblim1, Marveld2, Smim3, Smpd1, Parp14, Nrde2, Aldob, Zfyve21, Prkar1a, Kctd12b, Cd300lg, Ifih1, Naglu, Gsta4, Lnx1, Lipa, Lsp1, Prune2, Taf9b, Phf11d, Bckdhb, Slco2b1, Lrtm1,
Slc16a7, Gnb3, Fabp4, Acsl6, Spc24, Mtr, Trim30a, Aldh1l1, Slc25a29, Ddc, Adamts9, BC022687, Ociad2, Jam2, Fcna, Nfil3, St3gal5, Clec10a, Parp12, Rnf38, Gpc4, Lad1, Fzd4, Sorl1, Gimap6,
Cacna2d1, Hfe, Osbpl3, Dmxl2, Slc38a1, Rgp1, Slc36a4, Rsad2, Ifi44, Gga2, Cyp27a1, Ankrd1, Cldn15, Epb41l3, Kank2, Selenow, Ddah1, Pcx, Kyat3, Ifit1, Ifit2, AIM1, Pde2a, Bdh1, Syngr1,
Armcx4, Bex1, Cirbp, Rnf213, Rbp7, Abat, Lrrc52, Casq1, Ndrg4, Rtp4, Dcxr, Pyroxd2, Rpl4, Tceal8, Nabp1, Mr1, Klhl40, Xaf1, Btnl9, Llgl2, Cadm4, Creb3, Gm15743, Scx, Adcy5,
Gpr160, Snrpn, Prps2, Ahnak2, Prkcq, Lrrc4b, Gnmt

Gene set: MGS1235 Murine age9to12wk heart oral dose fatty acid trilinolein PPARalphaKO v WT GSE30495
Study: GSE30495
